Organism: Homo sapiens
Source: Enrichr library LINCS L1000 Chem Pert
Set type: genes differentially expressed after treatment with a drug or compound
Resource: https://clue.io/

Up-regulated or higher (32):
GBE1 BBIP1 SMC1A CA12 AMZ2 CPNE6 SNCA BFSP2 RSU1 ADGRB1 CALD1 CASP10 GAD2 NOTCH1 DCTN5 ADH5 CIAPIN1 DNAJC15 TSPAN3 ABHD2 CCDC144A BAHD1 AKT3 DENR GPAA1
ARHGAP28 CAPNS1 BABAM2 SGF29 CDH2 LAGE3 ABL1

Down-regulated or lower (15):
- BIRC3 (baculoviral IAP repeat containing 3)
- CAPG (capping actin protein, gelsolin like)
- CASP3 (caspase 3)
- COPS7B (COP9 signalosome subunit 7B)
- CUL9 (cullin 9)
- DBP (D-box binding PAR bZIP transcription factor)
- DSN1 (DSN1 component of MIS12 kinetochore complex)
- HAX1 (HCLS1 associated protein X-1)
- HUWE1 (HECT, UBA and WWE domain containing E3 ubiquitin protein ligase 1)
- KLHL26 (kelch like family member 26)
- NPC1 (NPC intracellular cholesterol transporter 1)
- PDE4DIP (phosphodiesterase 4D interacting protein)
- PSMB1 (proteasome 20S subunit beta 1)
- SHTN1 (shootin 1)
- ZNF10 (zinc finger protein 10)

Gene set: CPC017 HT29 6H-iodophenpropit dihydrobromide-10.0
